Gene set: BRD-K59680547
Species: Homo sapiens
Database: Harmonizome dataset LINCS L1000 CMAP Chemical Perturbation Consensus Signatures
Set type: small molecule perturbation
Association: gene-small molecule associations by differential expression of gene following small molecule perturbation
Measurement: gene expression by L1000 assay

Increased expression (59):
GAB1 TLR4 MN1 CSNK1E PPP1R3C LILRB2 ST7 PIK3R5 MSMO1 FGG TGM3 NSDHL SMAD9 MAFB ACAT2 SLCO2A1 NPY1R ZNF671 SYNC ENDOU MAU2 ZNF185 HSD17B7 CLEC1B SIRT3
FHL1 KDM5D GAPDH PRKCH CRNN CYP2C18 CLASP1 GLB1 MAPK7 INKA2 CDKL3 PLD2 KRT76 ITGA7 CD93 GLUD1 MST1 EIF1AY REEP1 BAZ2B PCBP2 SIAH2 MAP2K5 TMEM187 AMPD1
ZMYND8 SAA4 ECM1 ACOX3 PINK1 HINT1 LPIN1 MYL4 RAPSN

Decreased expression (65):
- KIF14 (kinesin family member 14)
- FASTKD5 (FASTK mitochondrial RNA regulator 5)
- CHN1 (chimerin 1)
- H2BC12 (H2B clustered histone 12)
- ACTL6A (actin like 6A)
- ZBED4 (zinc finger BED-type containing 4)
- TMEM156 (transmembrane protein 156)
- NME1 (NME/NM23 nucleoside diphosphate kinase 1)
- PEX13 (peroxisomal biogenesis factor 13)
- TRIP13 (thyroid hormone receptor interactor 13)
- CHEK1 (checkpoint kinase 1)
- MAGEA8 (MAGE family member A8)
- WDHD1 (WD repeat and HMG-box DNA binding protein 1)
- COTL1 (coactosin like F-actin binding protein 1)
- ASPM (assembly factor for spindle microtubules)
- KIF23 (kinesin family member 23)
- USP36 (ubiquitin specific peptidase 36)
- EXT2 (exostosin glycosyltransferase 2)
- MOCS1 (molybdenum cofactor synthesis 1)
- RAD51AP1 (RAD51 associated protein 1)
- NPM3 (nucleophosmin/nucleoplasmin 3)
- GRB7 (growth factor receptor bound protein 7)
- CALB2 (calbindin 2)
- CD101 (CD101 molecule)
- VGF (VGF nerve growth factor inducible)
- NCR3 (natural cytotoxicity triggering receptor 3)
- S100B (S100 calcium binding protein B)
- ASMT (acetylserotonin O-methyltransferase)
- MNAT1 (MNAT1 component of CDK activating kinase)
- CENPN (centromere protein N)
- UCHL5 (ubiquitin C-terminal hydrolase L5)
- DCAF1 (DDB1 and CUL4 associated factor 1)
- PIK3CA (phosphatidylinositol-4,5-bisphosphate 3-kinase catalytic subunit alpha)
- CENPM (centromere protein M)
- L2HGDH (L-2-hydroxyglutarate dehydrogenase)
- TRMT9B (tRNA methyltransferase 9B (putative))
- CD22 (CD22 molecule)
- PCNX4 (pecanex 4)
- ECT2 (epithelial cell transforming 2)
- GPR63 (G protein-coupled receptor 63)
- KSR1 (kinase suppressor of ras 1)
- DDX39A (DExD-box helicase 39A)
- UTP18 (UTP18 small subunit processome component)
- TERT (telomerase reverse transcriptase)
- BRIX1 (biogenesis of ribosomes BRX1)
- FAM3C (FAM3 metabolism regulating signaling molecule C)
- PSME3 (proteasome activator subunit 3)
- PUS7 (pseudouridine synthase 7)
- YEATS4 (YEATS domain containing 4)
- MOK (MOK protein kinase)
- CACYBP (calcyclin binding protein)
- MRPL16 (mitochondrial ribosomal protein L16)
- KATNB1 (katanin regulatory subunit B1)
- XIC (X chromosome inactivation center)
- DBF4 (DBF4-CDC7 kinase regulatory subunit)
- EIF5A2 (eukaryotic translation initiation factor 5A2)
- SDHAF3 (succinate dehydrogenase complex assembly factor 3)
- RINT1 (RAD50 interactor 1)
- NAE1 (NEDD8 activating enzyme E1 subunit 1)
- LLPH (LLP homolog, long-term synaptic facilitation factor)
- CHST11 (carbohydrate sulfotransferase 11)
- SLC25A32 (solute carrier family 25 member 32)
- FAF1 (Fas associated factor 1)
- MKNK1 (MAPK interacting serine/threonine kinase 1)
- MRPL36 (mitochondrial ribosomal protein L36)
